Organism: Homo sapiens
Source: Harmonizome dataset LINCS L1000 CMAP Signatures of Differentially Expressed Genes for Small Molecules
Set type: small molecule perturbation
Association: gene-small molecule associations by differential expression of gene following small molecule perturbation
Measurement: gene expression by L1000 assay

Increased expression (36):
- 1060P11.3
- ACKR3 (atypical chemokine receptor 3)
- AKR1C3 (aldo-keto reductase family 1 member C3)
- APPBP2 (amyloid beta precursor protein binding protein 2)
- BCAT1 (branched chain amino acid transaminase 1)
- CASP1 (caspase 1)
- CD163 (CD163 molecule)
- CD44 (CD44 molecule (IN blood group))
- CFI (complement factor I)
- CHN1 (chimerin 1)
- CP (ceruloplasmin)
- DEPP1 (DEPP autophagy regulator 1)
- EFNA1 (ephrin A1)
- ENPP2 (ectonucleotide pyrophosphatase/phosphodiesterase 2)
- EPS8 (EGFR pathway substrate 8, signaling adaptor)
- GAS6 (growth arrest specific 6)
- GLUL (glutamate-ammonia ligase)
- GPNMB (glycoprotein nmb)
- GRB7 (growth factor receptor bound protein 7)
- HLA-DQA1 (major histocompatibility complex, class II, DQ alpha 1)
- IGL (immunoglobulin lambda locus)
- IL1R1 (interleukin 1 receptor type 1)
- KLHL24 (kelch like family member 24)
- KYNU (kynureninase)
- MAN1A1 (mannosidase alpha class 1A member 1)
- PAN2 (poly(A) specific ribonuclease subunit PAN2)
- PDGFD (platelet derived growth factor D)
- PTGS1 (prostaglandin-endoperoxide synthase 1)
- RNASE1 (ribonuclease A family member 1, pancreatic)
- SELENOP (selenoprotein P)
- SORL1 (sortilin related receptor 1)
- TCFL5 (transcription factor like 5)
- TRIM2 (tripartite motif containing 2)
- TSPAN7 (tetraspanin 7)
- VTCN1 (V-set domain containing T cell activation inhibitor 1)
- XIST (X inactive specific transcript)

Decreased expression (19):
- ANXA5 (annexin A5)
- CDC25A (cell division cycle 25A)
- CKAP4 (cytoskeleton associated protein 4)
- COTL1 (coactosin like F-actin binding protein 1)
- CXCL2 (C-X-C motif chemokine ligand 2)
- CXCL8 (C-X-C motif chemokine ligand 8)
- CYBA (cytochrome b-245 alpha chain)
- DDX3Y (DEAD-box helicase 3 Y-linked)
- HSPB8 (heat shock protein family B (small) member 8)
- KDM5D (lysine demethylase 5D)
- LAGE3 (L antigen family member 3)
- LTF (lactotransferrin)
- MAGEA3 (MAGE family member A3)
- MAGEA6 (MAGE family member A6)
- ME1 (malic enzyme 1)
- S100P (S100 calcium binding protein P)
- SORD (sorbitol dehydrogenase)
- STAT3 (signal transducer and activator of transcription 3)
- TSPAN8 (tetraspanin 8)

Gene set: BRD-K04833372_GSK-1904529A_MCF7_24_h_0.04_um
